LY2090314_COLO 205
Homo sapiens, Harmonizome dataset Tahoe Therapeutics Tahoe 100M Perturbation Atlas

LY2090314 perturbation in COLO 205 cell line (Tahoe Therapeutics)

Set type: drug perturbation
Association: gene-drug perturbation associations by differential expression of gene following drug perturbation
Measurement: gene expression by RNA-seq

Increased expression (100):
LMO7, INTS6, PARP14, DNAJC15, PHF3, HCN1, LRCH1, HSPA5, GCLC, XAF1, CTNNA1, EXT1, RIGI, SQSTM1, GOLGB1, SPTBN1, IFIT3, ZBTB20, RNF213, CYP3A5, ANXA2, SNTB1, HSP90B1, OAS1, GCC2,
KIAA1217, MAP3K5, CANX, IFIT2, RRBP1, MUC20, DNAJC3, SP100, ELOF1, SPATS2L, GFPT1, CHST11, NCOA7, MAN1A1, SYNE2, POF1B, TOX3, TSC22D1, KDM3A, SMAD3, ERN1, ATP11A, DST, KLF5, RSAD2,
TC2N, NFAT5, PLSCR2, SLC12A2, STAU1, PLCB1, HSP90AA1, ERRFI1, EPSTI1, NIPBL, TRIO, OAS3, CTBP2, SIPA1L2, MAP7, USP53, RNF43, DDX60, APP, TM9SF2, DDX5, EPCAM, JAK1, N4BP2L2, TPR,
RAD50, MX1, ATP1B1, SHB, IGF1R, EPB41L1, MUC13, BTBD9, GULP1, TMC5, BICRAL, MYH9, UTRN, HUWE1, EPHB2, TMTC2, DSPP, IQGAP1, DPP4, HNRNPU, TTC3, HNRNPA2B1, ANXA4, ARHGEF12, NKD1

Decreased expression (100):
- MACC1 (MET transcriptional regulator MACC1)
- B2M (beta-2-microglobulin)
- ERBIN (erbb2 interacting protein)
- GAPDH (glyceraldehyde-3-phosphate dehydrogenase)
- EGR1 (early growth response 1)
- ERO1A (endoplasmic reticulum oxidoreductase 1 alpha)
- NDRG1 (N-myc downstream regulated 1)
- LYZ (lysozyme)
- TMSB10 (thymosin beta 10)
- RAB7A (RAB7A, member RAS oncogene family)
- POTEF (POTE ankyrin domain family member F)
- CCNL1 (cyclin L1)
- EFHD2 (EF-hand domain family member D2)
- LY6E (lymphocyte antigen 6 family member E)
- PHLDA1 (pleckstrin homology like domain family A member 1)
- ZFP36L1 (ZFP36 like 1 zinc finger CCCH-type)
- IFI27 (interferon alpha inducible protein 27)
- FTH1 (ferritin heavy chain 1)
- UBC (ubiquitin C)
- PTBP3 (polypyrimidine tract binding protein 3)
- CLDN4 (claudin 4)
- LOC112694756 (uncharaterized LOC112694756)
- ZNF292 (zinc finger protein 292)
- RBM25 (RNA binding motif protein 25)
- PTMA (prothymosin alpha)
- YWHAZ (tyrosine 3-monooxygenase/tryptophan 5-monooxygenase activation protein zeta)
- TXNIP (thioredoxin interacting protein)
- TJP1 (tight junction protein 1)
- STS (steroid sulfatase)
- PLIN2 (perilipin 2)
- CTSD (cathepsin D)
- LGALS3 (galectin 3)
- PABPC1 (poly(A) binding protein cytoplasmic 1)
- RPS19 (ribosomal protein S19)
- ENO2 (enolase 2)
- MGAT5 (alpha-1,6-mannosylglycoprotein 6-beta-N-acetylglucosaminyltransferase)
- PTEN (phosphatase and tensin homolog)
- S100A6 (S100 calcium binding protein A6)
- ENO1 (enolase 1)
- CBX3 (chromobox 3)
- UGCG (UDP-glucose ceramide glucosyltransferase)
- SRRM2 (serine/arginine repetitive matrix 2)
- PDE8A (phosphodiesterase 8A)
- RHOBTB3 (Rho related BTB domain containing 3)
- PTPN12 (protein tyrosine phosphatase non-receptor type 12)
- RAB11FIP1 (RAB11 family interacting protein 1)
- SLC7A1 (solute carrier family 7 member 1)
- SERF2 (small EDRK-rich factor 2)
- NPSR1 (neuropeptide S receptor 1)
- P4HB (prolyl 4-hydroxylase subunit beta)
- NAV1 (neuron navigator 1)
- KRT19 (keratin 19)
- CXXC5 (CXXC finger protein 5)
- RPL35A (ribosomal protein L35a)
- ZNF395 (zinc finger protein 395)
- ARHGAP26 (Rho GTPase activating protein 26)
- PPDPF (pancreatic progenitor cell differentiation and proliferation factor)
- MAP4K4 (mitogen-activated protein kinase kinase kinase kinase 4)
- TMEM165 (transmembrane protein 165)
- NEDD9 (neural precursor cell expressed, developmentally down-regulated 9)
- MUC1 (mucin 1, cell surface associated)
- HLA-A (major histocompatibility complex, class I, A)
- OCLN (occludin)
- RPS24 (ribosomal protein S24)
- C6orf132 (chromosome 6 open reading frame 132)
- UBE2H (ubiquitin conjugating enzyme E2 H)
- S100A9 (S100 calcium binding protein A9)
- FOS (Fos proto-oncogene, AP-1 transcription factor subunit)
- ZNF148 (zinc finger protein 148)
- LIMA1 (LIM domain and actin binding 1)
- NUCKS1 (nuclear casein kinase and cyclin dependent kinase substrate 1)
- NCEH1 (neutral cholesterol ester hydrolase 1)
- PERP (p53 apoptosis effector related to PMP22)
- RBCK1 (RANBP2-type and C3HC4-type zinc finger containing 1)
- VEGFA (vascular endothelial growth factor A)
- PFN1 (profilin 1)
- DIAPH3 (diaphanous related formin 3)
- TPI1 (triosephosphate isomerase 1)
- RPLP1 (ribosomal protein lateral stalk subunit P1)
- SNX9 (sorting nexin 9)
- TUBA1B (tubulin alpha 1b)
- LYN (LYN proto-oncogene, Src family tyrosine kinase)
- ATP1A4 (ATPase Na+/K+ transporting subunit alpha 4)
- RPL19 (ribosomal protein L19)
- JUN (Jun proto-oncogene, AP-1 transcription factor subunit)
- SPINT2 (serine peptidase inhibitor, Kunitz type 2)
- DDIT3 (DNA damage inducible transcript 3)
- RPS21 (ribosomal protein S21)
- MXD1 (MAX dimerization protein 1)
- COX4I1 (cytochrome c oxidase subunit 4I1)
- EIF4A1 (eukaryotic translation initiation factor 4A1)
- FHIP1A (FHF complex subunit HOOK interacting protein 1A)
- TAGLN2 (transgelin 2)
- SREK1 (splicing regulatory glutamic acid and lysine rich protein 1)
- TM4SF19 (transmembrane 4 L six family member 19)
- RSRC1 (arginine and serine rich coiled-coil 1)
- ANKRD12 (ankyrin repeat domain 12)
- PPP2R2A (protein phosphatase 2 regulatory subunit Balpha)
- KLHL24 (kelch like family member 24)
- FOSL2 (FOS like 2, AP-1 transcription factor subunit)
